Isocorydine_NCI-H2347
Homo sapiens, Harmonizome dataset Tahoe Therapeutics Tahoe 100M Perturbation Atlas

Isocorydine perturbation in NCI-H2347 cell line (Tahoe Therapeutics)

Set type: drug perturbation
Association: gene-drug perturbation associations by differential expression of gene following drug perturbation
Measurement: gene expression by RNA-seq

Increased expression (100):
- PABPC1 (poly(A) binding protein cytoplasmic 1)
- NDRG1 (N-myc downstream regulated 1)
- ERO1A (endoplasmic reticulum oxidoreductase 1 alpha)
- IGFBP3 (insulin like growth factor binding protein 3)
- TPM3 (tropomyosin 3)
- MYH9 (myosin heavy chain 9)
- HMGA1 (high mobility group AT-hook 1)
- ITGA2 (integrin subunit alpha 2)
- CTNNB1 (catenin beta 1)
- POTEF (POTE ankyrin domain family member F)
- PLEC (plectin)
- HNRNPA1 (heterogeneous nuclear ribonucleoprotein A1)
- HSPA8 (heat shock protein family A (Hsp70) member 8)
- P4HB (prolyl 4-hydroxylase subunit beta)
- MSN (moesin)
- FTH1 (ferritin heavy chain 1)
- TACSTD2 (tumor associated calcium signal transducer 2)
- HSP90AB1 (heat shock protein 90 alpha family class B member 1)
- VEGFA (vascular endothelial growth factor A)
- HSP90AA1 (heat shock protein 90 alpha family class A member 1)
- ARRDC3 (arrestin domain containing 3)
- EEF1G (eukaryotic translation elongation factor 1 gamma)
- CTSB (cathepsin B)
- LAMB3 (laminin subunit beta 3)
- CALR (calreticulin)
- MYL6 (myosin light chain 6)
- ENO1 (enolase 1)
- HLA-B (major histocompatibility complex, class I, B)
- LDHA (lactate dehydrogenase A)
- DSPP (dentin sialophosphoprotein)
- PCBP2 (poly(rC) binding protein 2)
- HNRNPA2B1 (heterogeneous nuclear ribonucleoprotein A2/B1)
- PPP1R15A (protein phosphatase 1 regulatory subunit 15A)
- G0S2 (G0/G1 switch 2)
- GPRC5A (G protein-coupled receptor class C group 5 member A)
- LAMC2 (laminin subunit gamma 2)
- EEF2 (eukaryotic translation elongation factor 2)
- MT2A (metallothionein 2A)
- UBC (ubiquitin C)
- F11R (F11 receptor)
- SLC2A3 (solute carrier family 2 member 3)
- LAMC1 (laminin subunit gamma 1)
- BRD2 (bromodomain containing 2)
- MKI67 (marker of proliferation Ki-67)
- RPL13A (ribosomal protein L13a)
- FLNA (filamin A)
- PPARD (peroxisome proliferator activated receptor delta)
- ZFP36L1 (ZFP36 like 1 zinc finger CCCH-type)
- MXD1 (MAX dimerization protein 1)
- SPTBN1 (spectrin beta, non-erythrocytic 1)
- KHDRBS3 (KH RNA binding domain containing, signal transduction associated 3)
- SMURF1 (SMAD specific E3 ubiquitin protein ligase 1)
- MACF1 (microtubule actin crosslinking factor 1)
- HLA-A (major histocompatibility complex, class I, A)
- TXNIP (thioredoxin interacting protein)
- RPL5 (ribosomal protein L5)
- EZR (ezrin)
- RPS12 (ribosomal protein S12)
- EGR1 (early growth response 1)
- AHNAK2 (AHNAK nucleoprotein 2)
- GRB10 (growth factor receptor bound protein 10)
- EEF1A1 (eukaryotic translation elongation factor 1 alpha 1)
- TNFRSF10D (TNF receptor superfamily member 10d)
- NAV2 (neuron navigator 2)
- MYO5B (myosin VB)
- DNAJC5 (DnaJ heat shock protein family (Hsp40) member C5)
- SEMA3B (semaphorin 3B)
- HSPA9 (heat shock protein family A (Hsp70) member 9)
- HDGF (heparin binding growth factor)
- SPTAN1 (spectrin alpha, non-erythrocytic 1)
- SFPQ (splicing factor proline and glutamine rich)
- FOSL1 (FOS like 1, AP-1 transcription factor subunit)
- SLC2A1 (solute carrier family 2 member 1)
- ABL2 (ABL proto-oncogene 2, non-receptor tyrosine kinase)
- SQSTM1 (sequestosome 1)
- POLR2A (RNA polymerase II subunit A)
- APLP2 (amyloid beta precursor like protein 2)
- IFI27 (interferon alpha inducible protein 27)
- RND3 (Rho family GTPase 3)
- B4GALT5 (beta-1,4-galactosyltransferase 5)
- RPL3 (ribosomal protein L3)
- SET (SET nuclear proto-oncogene)
- NFKBIZ (NFKB inhibitor zeta)
- HNRNPU (heterogeneous nuclear ribonucleoprotein U)
- PLOD2 (procollagen-lysine,2-oxoglutarate 5-dioxygenase 2)
- CFB (complement factor B)
- MYO10 (myosin X)
- MACC1 (MET transcriptional regulator MACC1)
- GANAB (glucosidase II alpha subunit)
- RPS2 (ribosomal protein S2)
- ST14 (ST14 transmembrane serine protease matriptase)
- KRT19 (keratin 19)
- TSC22D2 (TSC22 domain family member 2)
- KLF10 (KLF transcription factor 10)
- STC2 (stanniocalcin 2)
- ACTG1 (actin gamma 1)
- MAP1B (microtubule associated protein 1B)
- CD44 (CD44 molecule (IN blood group))
- KTN1 (kinectin 1)
- PRRC2C (proline rich coiled-coil 2C)

Decreased expression (100):
HSPA5 PTMA YWHAZ FN1 TMSB10 ALCAM RPLP1 S100A6 LMO7 RPL34 ZSWIM6 TMSB4X S100A10 GNAS CD2AP PDLIM5 RPLP0 RPS24 FTL DCBLD2 MYO6 BZW1 MBOAT2 STRN3 AP3B1
NPM1 TKT PJA2 CCND1 KDM3A ERBIN RBPJ CERT1 RPL32 SLC5A3 ZFAND3 ARHGAP5 SMURF2 TMEM263 KMT2E ARID4B GOLGA4 FUT8 CAPN2 PARP14 HDLBP EIF1 COPA TOP1 RICTOR
TFG ATP1B1 VCL PGK1 ARHGAP29 ITGB1 CD55 RPS23 NPEPPS MARCHF6 ZC3H11A RPS5 FBXL2 F3 RPL31 RPL4 OSBPL3 NIPBL NF1 SLC25A36 FNIP1 SCD JMJD1C FBXO34 CDC73
COPB1 DLG1 TTC3 ASH1L RPL30 RPL14 RAD21 ASPH ARHGAP20 RBM39 PALLD PIK3C2A CD46 FCHO2 DHX15 NPC2 EFNA5 MAP4K5 RAB1A PHF3 GARS1 UBE2E2 TCEA1 TM4SF1 ARFGEF2
